Organism: Homo sapiens
Source: Harmonizome dataset Tahoe Therapeutics Tahoe 100M Perturbation Atlas
Set type: drug perturbation
Association: gene-drug perturbation associations by differential expression of gene following drug perturbation
Measurement: gene expression by RNA-seq

Increased expression (100):
PTMA OGA CLU MYH9 KDM6A B4GALT5 TMSB4X BZW1 TPM3 ARL6IP1 HSP90AB1 NPM1 ANXA1 SUCO YWHAE MATR3 CTNNA1 SQSTM1 GRB10 RBM39 PODXL ANLN SLK SPAG9 NAMPT
UBR5 EZR APP THOC2 MARCHF6 DIAPH1 CDC73 KDM3A YWHAZ PICALM CANX PGK1 G3BP1 TAF1D SLC5A3 ST3GAL6 USP9X TM4SF1 RLF SET SBF2 LAMP2 HNRNPU KRT17 SMAD3
EIF4A1 CAP1 ABTB2 RSL1D1 NAP1L1 HLA-E CKAP5 RAB8B ATP13A3 GARS1 TNPO1 KMT2C ARF4 RICTOR HNRNPR GPCPD1 NUP58 SLC20A1 ARFGEF2 MSN HNRNPDL PLEC PPP1R15A VPS26A ITCH
TM9SF2 RNF145 ETS2 ANXA5 ECT2 PDK3 TOP2B RAD21 ITGA2 CSE1L SERINC1 BCAR3 RNF19B CDC42 RHEB ACSL3 BTAF1 FLNA LRRFIP2 CPEB2 EIF3E TNIP1 TMEM263 FAR1 SERINC3

Decreased expression (100):
- NDRG1 (N-myc downstream regulated 1)
- GAPDH (glyceraldehyde-3-phosphate dehydrogenase)
- CD55 (CD55 molecule (Cromer blood group))
- TMSB10 (thymosin beta 10)
- LOC112694756 (uncharaterized LOC112694756)
- SULF1 (sulfatase 1)
- IL1RAPL1 (interleukin 1 receptor accessory protein like 1)
- PPDPF (pancreatic progenitor cell differentiation and proliferation factor)
- DPYD (dihydropyrimidine dehydrogenase)
- HSPG2 (heparan sulfate proteoglycan 2)
- MT2A (metallothionein 2A)
- S100A10 (S100 calcium binding protein A10)
- FTH1 (ferritin heavy chain 1)
- RPLP1 (ribosomal protein lateral stalk subunit P1)
- PDE4D (phosphodiesterase 4D)
- RPS8 (ribosomal protein S8)
- HERC4 (HECT and RLD domain containing E3 ubiquitin protein ligase 4)
- LMO7 (LIM domain 7)
- MARCKS (myristoylated alanine rich protein kinase C substrate)
- IFITM3 (interferon induced transmembrane protein 3)
- RPL35A (ribosomal protein L35a)
- PALLD (palladin, cytoskeletal associated protein)
- CYB5R3 (cytochrome b5 reductase 3)
- S100A9 (S100 calcium binding protein A9)
- DOCK5 (dedicator of cytokinesis 5)
- OSMR (oncostatin M receptor)
- FOXP1 (forkhead box P1)
- HSP90B1 (heat shock protein 90 beta family member 1)
- S100A6 (S100 calcium binding protein A6)
- PDLIM5 (PDZ and LIM domain 5)
- RPS21 (ribosomal protein S21)
- AKAP9 (A-kinase anchoring protein 9)
- RPS19 (ribosomal protein S19)
- RPLP2 (ribosomal protein lateral stalk subunit P2)
- RPL8 (ribosomal protein L8)
- TGM2 (transglutaminase 2)
- N4BP2L2 (NEDD4 binding protein 2 like 2)
- MRPS6 (mitochondrial ribosomal protein S6)
- RPL27A (ribosomal protein L27a)
- LRRFIP1 (LRR binding FLII interacting protein 1)
- RABGAP1L (RAB GTPase activating protein 1 like)
- ITGB4 (integrin subunit beta 4)
- EFNA5 (ephrin A5)
- ANKRD12 (ankyrin repeat domain 12)
- LGALS1 (galectin 1)
- HM13 (histocompatibility minor 13)
- SH3BGRL3 (SH3 domain binding glutamate rich protein like 3)
- RPS14 (ribosomal protein S14)
- GNAS (GNAS complex locus)
- RPL19 (ribosomal protein L19)
- BLCAP (BLCAP apoptosis inducing factor)
- RPL39 (ribosomal protein L39)
- DGKH (diacylglycerol kinase eta)
- FTL (ferritin light chain)
- RPL9 (ribosomal protein L9)
- NRG1 (neuregulin 1)
- MYADM (myeloid associated differentiation marker)
- EXT1 (exostosin glycosyltransferase 1)
- LDHA (lactate dehydrogenase A)
- P4HB (prolyl 4-hydroxylase subunit beta)
- EGFR (epidermal growth factor receptor)
- ITGA3 (integrin subunit alpha 3)
- CNRIP1 (cannabinoid receptor interacting protein 1)
- RPL23 (ribosomal protein L23)
- RPS27 (ribosomal protein S27)
- PRSS23 (serine protease 23)
- FOXO1 (forkhead box O1)
- MT1X (metallothionein 1X)
- CALR (calreticulin)
- RPLP0 (ribosomal protein lateral stalk subunit P0)
- EIF2S2 (eukaryotic translation initiation factor 2 subunit beta)
- TINAGL1 (tubulointerstitial nephritis antigen like 1)
- EGR1 (early growth response 1)
- GUK1 (guanylate kinase 1)
- RPL30 (ribosomal protein L30)
- TAGLN2 (transgelin 2)
- ZMYND8 (zinc finger MYND-type containing 8)
- DDX17 (DEAD-box helicase 17)
- COG6 (component of oligomeric golgi complex 6)
- KCNMA1 (potassium calcium-activated channel subfamily M alpha 1)
- MBNL2 (muscleblind like splicing regulator 2)
- SMYD3 (SET and MYND domain containing 3)
- IGF2 (insulin like growth factor 2)
- RPL28 (ribosomal protein L28)
- IFI27 (interferon alpha inducible protein 27)
- PFN1 (profilin 1)
- CEMIP (cell migration inducing hyaluronidase 1)
- GOLGB1 (golgin B1)
- PTPN14 (protein tyrosine phosphatase non-receptor type 14)
- RPL37 (ribosomal protein L37)
- ZKSCAN1 (zinc finger with KRAB and SCAN domains 1)
- LAMA5 (laminin subunit alpha 5)
- CMIP (c-Maf inducing protein)
- ADAMTS6 (ADAM metallopeptidase with thrombospondin type 1 motif 6)
- EPB41L1 (erythrocyte membrane protein band 4.1 like 1)
- CNTNAP3 (contactin associated protein family member 3)
- LMNA (lamin A/C)
- NLRP1 (NLR family pyrin domain containing 1)
- BSG (basigin (Ok blood group))
- ZNF395 (zinc finger protein 395)

Gene set: Acetazolamide_Hs 766T
Acetazolamide perturbation in Hs 766T cell line (Tahoe Therapeutics)
